# Entospletinib

Organism: Homo sapiens
Source: Enrichr library Proteomics Drug Atlas 2023
Set type: proteins whose abundance changes after treatment with a compound
Resource: https://www.nature.com/articles/s41587-022-01539-0

Up-regulated or higher (147):
- NIN (ninein)
- BAG4 (BAG cochaperone 4)
- ZNF749 (zinc finger protein 749)
- TNS4 (tensin 4)
- FKBP4 (FKBP prolyl isomerase 4)
- IFIT1 (interferon induced protein with tetratricopeptide repeats 1)
- GSDMD (gasdermin D)
- SPIN4 (spindlin family member 4)
- ZNF184 (zinc finger protein 184)
- HBA1 (hemoglobin subunit alpha 1)
- ISG15 (ISG15 ubiquitin like modifier)
- SLC35A1 (solute carrier family 35 member A1)
- METTL22 (methyltransferase 22, Kin17 lysine)
- YAE1 (YAE1 maturation factor of ABCE1)
- CLASP1 (cytoplasmic linker associated protein 1)
- ATP5F1C (ATP synthase F1 subunit gamma)
- CLK1 (CDC like kinase 1)
- APLP1 (amyloid beta precursor like protein 1)
- FBXL2 (F-box and leucine rich repeat protein 2)
- WDR90 (WD repeat domain 90)
- PPP1R15A (protein phosphatase 1 regulatory subunit 15A)
- ATF3 (activating transcription factor 3)
- DUSP6 (dual specificity phosphatase 6)
- TIGD1 (tigger transposable element derived 1)
- SEMA6B (semaphorin 6B)
- AXIN2 (axin 2)
- TMEM41B (transmembrane protein 41B)
- FAM135A (family with sequence similarity 135 member A)
- DES (desmin)
- CROCC2 (ciliary rootlet coiled-coil, rootletin family member 2)
- ZIC5 (Zic family zinc finger 5)
- SNRPF (small nuclear ribonucleoprotein polypeptide F)
- NT5C (5', 3'-nucleotidase, cytosolic)
- COL17A1 (collagen type XVII alpha 1 chain)
- RPL3 (ribosomal protein L3)
- F2 (coagulation factor II, thrombin)
- TRIM29 (tripartite motif containing 29)
- TTLL4 (tubulin tyrosine ligase like 4)
- USP19 (ubiquitin specific peptidase 19)
- BTN2A1 (butyrophilin subfamily 2 member A1)
- PHC1 (polyhomeotic homolog 1)
- CHST7 (carbohydrate sulfotransferase 7)
- MRPS14 (mitochondrial ribosomal protein S14)
- OASL (2'-5'-oligoadenylate synthetase like)
- POLR2L (RNA polymerase II, I and III subunit L)
- TRAPPC13 (trafficking protein particle complex subunit 13)
- SLC19A2 (solute carrier family 19 member 2)
- CCNQ (cyclin Q)
- IFIT3 (interferon induced protein with tetratricopeptide repeats 3)
- NUDT15 (nudix hydrolase 15)
- PLA2G6 (phospholipase A2 group VI)
- PRF1 (perforin 1)
- POLR2G (RNA polymerase II subunit G)
- WSB1 (WD repeat and SOCS box containing 1)
- POMT1 (protein O-mannosyltransferase 1)
- MRPL41 (mitochondrial ribosomal protein L41)
- TTC9C (tetratricopeptide repeat domain 9C)
- CREBZF (CREB/ATF bZIP transcription factor)
- KHK (ketohexokinase)
- DUSP4 (dual specificity phosphatase 4)
- MIEF1 (mitochondrial elongation factor 1)
- SNX5 (sorting nexin 5)
- WWOX (WW domain containing oxidoreductase)
- FCHO1 (FCH and mu domain containing endocytic adaptor 1)
- FGD1 (FYVE, RhoGEF and PH domain containing 1)
- TUSC2 (tumor suppressor 2, mitochondrial calcium regulator)
- SET (SET nuclear proto-oncogene)
- ALKBH5 (alkB homolog 5, RNA demethylase)
- HTT (huntingtin)
- ABHD5 (abhydrolase domain containing 5, lysophosphatidic acid acyltransferase)
- PREX1 (phosphatidylinositol-3,4,5-trisphosphate dependent Rac exchange factor 1)
- KEAP1 (kelch like ECH associated protein 1)
- PTGES (prostaglandin E synthase)
- MCOLN1 (mucolipin TRP cation channel 1)
- UBA6 (ubiquitin like modifier activating enzyme 6)
- KCTD20 (potassium channel tetramerization domain containing 20)
- F5 (coagulation factor V)
- AHR (aryl hydrocarbon receptor)
- NDUFA6 (NADH:ubiquinone oxidoreductase subunit A6)
- ZNF101 (zinc finger protein 101)
- PIEZO2 (piezo type mechanosensitive ion channel component 2)
- C1QTNF3 (C1q and TNF related 3)
- LMCD1 (LIM and cysteine rich domains 1)
- PHF1 (PHD finger protein 1)
- DOHH (deoxyhypusine hydroxylase)
- NUP62 (nucleoporin 62)
- CCNL2 (cyclin L2)
- RPL37A (ribosomal protein L37a)
- ATL1 (atlastin GTPase 1)
- CCNYL1 (cyclin Y like 1)
- RABAC1 (Rab acceptor 1)
- MTRF1 (mitochondrial translation release factor 1)
- TIMM10B (translocase of inner mitochondrial membrane 10B)
- NIPA1 (NIPA magnesium transporter 1)
- MAP3K20 (mitogen-activated protein kinase kinase kinase 20)
- DUSP5 (dual specificity phosphatase 5)
- TOR4A (torsin family 4 member A)
- STARD5 (StAR related lipid transfer domain containing 5)
- C2CD3 (C2 domain containing 3 centriole elongation regulator)
- SPTA1 (spectrin alpha, erythrocytic 1)
- SLC43A3 (solute carrier family 43 member 3)
- FTL (ferritin light chain)
- NAGS (N-acetylglutamate synthase)
- PRPS1 (phosphoribosyl pyrophosphate synthetase 1)
- SLC29A2 (solute carrier family 29 member 2)
- MPHOSPH6 (M-phase phosphoprotein 6)
- PLEKHF1 (pleckstrin homology and FYVE domain containing 1)
- ZNF532 (zinc finger protein 532)
- TRMT112 (tRNA methyltransferase activator subunit 11-2)
- LYST (lysosomal trafficking regulator)
- MRPL46 (mitochondrial ribosomal protein L46)
- RPL30 (ribosomal protein L30)
- TUB (TUB bipartite transcription factor)
- PEX7 (peroxisomal biogenesis factor 7)
- ELOB (elongin B)
- ABTB1 (ankyrin repeat and BTB domain containing 1)
- BBS9 (Bardet-Biedl syndrome 9)
- SHPRH (SNF2 histone linker PHD RING helicase)
- FBXO44 (F-box protein 44)
- LIPT2 (lipoyl(octanoyl) transferase 2)
- ACTN4 (actinin alpha 4)
- TMEM222 (transmembrane protein 222)
- TMUB1 (transmembrane and ubiquitin like domain containing 1)
- CIAO2B (cytosolic iron-sulfur assembly component 2B)
- RPL36 (ribosomal protein L36)
- CCNL1 (cyclin L1)
- RPL34 (ribosomal protein L34)
- RNF126 (ring finger protein 126)
- EMP3 (epithelial membrane protein 3 (MAM blood group))
- XDH (xanthine dehydrogenase)
- SYPL1 (synaptophysin like 1)
- RAVER1 (ribonucleoprotein, PTB binding 1)
- MRPL57 (mitochondrial ribosomal protein L57)
- NIPA2 (NIPA magnesium transporter 2)
- USP27X (ubiquitin specific peptidase 27 X-linked)
- XPNPEP3 (X-prolyl aminopeptidase 3)
- TRAIP (TRAF interacting protein)
- MALSU1 (mitochondrial assembly of ribosomal large subunit 1)
- UBC (ubiquitin C)
- PLEKHB2 (pleckstrin homology domain containing B2)
- ZMYM6 (zinc finger MYM-type containing 6)
- DCLRE1B (DNA cross-link repair 1B)
- GLO1 (glyoxalase I)
- PRG4 (proteoglycan 4)
- SPRED2 (sprouty related EVH1 domain containing 2)
- PLIN2 (perilipin 2)
- TTC14 (tetratricopeptide repeat domain 14)

Down-regulated or lower (146):
ABCA2 ABRAXAS1 ACY1 ADGRF1 ADGRG1 ADPRH AFAP1L1 AGFG2 AGTPBP1 AHNAK2 ALDH1A2 ALDH1A3 ALKBH7 ANGPTL4 APOB ATF6B ATMIN AZIN1 BAIAP2 BBS1 BHLHA15 CACNB3 CCDC90B CCDC91 CD109
CEP112 CERS4 CHKB CMC4 COMMD8 COPS4 CRIM1 CST6 CYB5D2 CYP1A1 DNAH8 DOCK3 DST EIF3K EPB41 ERCC6L2 ERG28 EVL FAM185A FARP1 FARP2 FAU FBF1 FCHSD2 FDFT1
FGFBP1 FGFR4 FKBP14 FKTN FZD1 GLRX GPC1 GPN2 H6PD HECW2 HMGCR HNRNPU HPCAL1 HSD11B2 IL6ST ITFG2 JARID2 KLHL29 LAMB2 LAMC2 LGALS3 LTBP1 LTBP3 MAP1B MAP3K6
MARCHF7 MBOAT2 MEX3A MROH1 MSLN MTUS1 MYH7B NAA38 NFE2L3 NIBAN1 NOTCH3 NR1D1 NRBP2 PARP3 PEF1 PIP PLEKHG5 PRKCB PRSS8 PSEN2 PSIP1 PTPRD PTPRF PTPRS PTRHD1
PUDP RAB37 RASSF2 RHBDD1 RHBDD2 RPL23A RPL29 RPL36A RPL36AL RPS27A SCAPER SELENOW SH3BGRL2 SIL1 SLC25A28 SLC67A1 TBC1D13 TCP11L1 TEDC2 TIMM22 TIMM9 TMC4 TNFRSF10D TRAPPC6A TRIB3
TXNDC16 TXNRD3 USB1 USP43 VMP1 VPS13A VWDE WHR1 WNT10B XBP1 XYLT2 ZFP90 ZFYVE19 ZNF14 ZNF2 ZNF22 ZNF296 ZNF354A ZNF485 ZNF689 ZNF791
